# Disease Smad3 Tcf21 Interactive GSE115318 1

Organism: Homo sapiens
Source: Enrichr library RNAseq Automatic GEO Signatures Human
Set type: genes differentially expressed between conditions of a GEO RNA-seq study

Up-regulated or higher (250):
ABL1, ACKR3, ADAMTS14, ADAMTS15, ADAP1, ADCY9, AGBL5, AGTRAP, AK5, AKAP12, ANKRD50, AR, ARAP3, ARHGAP17, ARHGAP19, ARMC9, ARNT, ASAP1, B4GALT3, BCL2L13, BICC1, BMP2, BNC1, C5orf24, CALHM5,
CAMKK2, CAVIN1, CBX5, CCDC92, CD34, CDC14B, CDC42EP2, CENPN, CEP57, CHD4, CHMP4B, CHST12, CHST2, CMIP, CORO2B, CSNK1E, CSRNP2, CYP26B1, DDX54, DEGS1, DENND2B, DHX33, DLC1, DOCK5, DPP9,
DVL3, DYRK1B, ECE1, EDNRA, EIF4EBP2, EMP2, EOGT, EPB41L2, ETS2, FAF2, FAM222B, FBXL18, FBXL19, FBXL20, FBXL7, FBXO31, FKRP, FYCO1, GALNT10, GIPC1, GLI3, GNPTAB, GP5, GRIN2D, GRINA,
HABP4, HIC1, HMGA2, HMOX1, HTT, IER5, INTS1, ITPR2, JADE1, KARS1, KAT2B, KCNJ2, KCTD10, KCTD2, KDM6B, KDSR, KIAA1549L, KLF6, LATS1, LMBR1, LMNB2, LRRC15, LRRK1, MACROH2A2, MAML1,
MAP2K6, MAP3K11, MAP3K3, MAPK3, MARCKSL1, MARK4, MAZ, MBD2, MECP2, MED28, MEGF9, MEPCE, MINK1, MLLT1, MRPL15, MYO1C, NABP2, NACC2, NBPF19, NCKAP1, NEFL, NEK10, NF2, NFIA, OAZ1,
OPA3, PALM2AKAP2, PCDH1, PDE2A, PDE7A, PEG10, PER2, PIK3R2, PIP5K1C, PITPNC1, PITRM1, PLAGL2, PLCB3, PLCL2, PLEKHM1, PLEKHM2, PLEKHO2, PMP22, PNPLA6, POMT2, POU2F2, PPP1R3C, PRDM1, PRPF18, PSMC1P1,
PTAR1, PTBP1, PTPN23, PXDC1, RAB30, RAB31, RAB5C, RALY, RAPGEF1, RASA1, RASAL2, RASSF2, REPIN1, RERE, RGCC, RGS2, RHOBTB1, RHOJ, RIN2, RNF44, RPL36AL, RPS6KA4, SAE1, SCML1, SEC16A,
SELENON, SEMA5A, SETDB1, SF3B3, SGIP1, SGTA, SH3GL1, SH3PXD2B, SIM2, SIPA1L3, SKI, SLC27A4, SLC5A6, SMAD3, SMARCD1, SMURF1, SNTB1, SNX29, SOBP, SOCS3, SOX17, SPATA13, SPECC1L, SPRY1, SPRY4,
SRPK1, SSBP3, SSH1, ST3GAL2, STK10, STT3B, STX3, TACC2, TBC1D2B, TEAD2, TET3, TEX2, TIPARP, TNFAIP1, TNFRSF21, TNRC18, TOMM6, TP53I3, TRAK1, TRAPPC14, TRIB1, TSC22D3, TTC19, TTC7A, TUFT1,
UBAC1, UBAC2, UBL3, UCK2, USF3, VIPR1, VPS39, WASF2, WBP1L, WIPF2, WLS, WNT5A, WWP2, XYLT2, ZBED4, ZBTB7A, ZC3H4, ZNF326, ZNF469, ZNF608, ZNF618, ZNF710, ZNF721, ZNF768, ZNF770

Down-regulated or lower (250):
AC010970.2, AC011043.1, AC013461.1, ADAMTS1, ADAMTS2, ADAMTS3, ADAMTSL1, ADGRL2, ADH5, AKT3, ALDH1A1, ALDH2, ANGPT1, ANGPTL1, ANO3, ANTXR2, ANXA10, AP3S2, ARL1, ARRDC3, ARRDC4, ARSJ, ATG4A, ATP11B, ATP9A,
B3GNT5, B3GNT9, BDKRB2, BDNF, BIRC3, BNC2, C12orf75, C14orf132, C4orf33, C6orf120, CALU, CAPZA1, CASP4, CCDC50, CCNC, CCND3, CD248, CDC50A, CEP170, CFL2, CLDN1, CLIP4, CMBL, CNDP2, COL4A5,
COL4A6, COXFA4L3, CRIM1, CRK, CTD-2369P2.12, CTHRC1, CXCL8, CYRIB, DDX18, DDX3Y, DENND5B, DPY19L1, DPYSL3, DTWD1, E2F7, EDA2R, EDNRB, EEA1, EMILIN1, EPHB2, ERCC5, ERLEC1, ESYT2, FAM217B, FARP2,
FBXL17, FGF1, FGF7, FICD, FOXG1, FUT8, G0S2, G3BP2, GABPA, GALNT12, GPER1, GPX8, GSE1, H1-10, H3-3A, HEG1, HLX, HNMT, HS2ST1, HSPA13, ID1, ID2, ID3, IFFO2, IFNWP19,
IFT70B, IKBKGP1, IKZF2, IL11, INPP5F, IRF2BP2, ISOC1, ITGB8, ITGBL1, ITPRID2, ITSN1, JAG1, KCNJ8, KCNMA1, KCTD16, KDM3A, LAMP3, LDLR, LIF, LMAN1, LRRC17, LRRC58, LYSMD3, LZTFL1, MAML2,
MAP2K4, MAPKAP1, MBTPS1, MCFD2, MET, MFAP5, MICU3, MIGA1, MSANTD3-TMEFF1, MSMO1, MSRB3, MT-ND3, MTRF1L, MTRNR2L1, MYH15, MYOCD, NAMPTP1, NEK7, NFASC, NFE2L3, NFIB, NGRN, NLGN4Y, NR2F2, NRAS,
NRBF2, NT5E, NUMB, OPN1SW, OSTC, P3H1, PAK3, PAPPA, PCSK7, PDCD6, PDE4D, PDIA4, PGM1, PID1, PIP, PLAUR, PLOD2, PLS3, PLSCR4, PPFIBP1, PPP2R1B, PPP3CB, PTGS2, PTK2, PTP4A2,
PTPMT1, PTPN1, PTPN13, PTPN14, PTPN22, PTPRN, PYGO2, QSOX2, RAB27B, RABGGTB, RAD54L2, RASD1, RBPJ, RGS4, RP11-134F2.8, RP11-572P18.1, RPRD1A, RRM2B, RTN1, SBNO1, SCD, SCRN1, SEC62, SEL1L, SEMA3A,
SEMA3C, SEMA7A, SEPTIN10, SLC22A23, SLC2A3, SLC31A1, SLC36A1, SLC39A10, SLC39A9, SLC43A3, SLK, SMAP1, SOCS7, SPCS3, SRPRA, ST3GAL1, STAG2, STARD4, STX12, SUSD1, TADA2B, TAPT1, TBL1XR1, TEX261, TMEM65,
TMTC3, TNFRSF10B, TNFRSF1B, TOMM20, TRAPPC2, TRIM44, TRIQK, TSEN15, TSPAN13, TSPAN3, TUBA4A, TVP23B, UGCG, VAMP7, VGLL4, WDFY1, WDR1, WWTR1, XRRA1, YIPF5, ZBTB18, ZCCHC2, ZHX1, ZNF185, ZNF467

Study: GSE115318
